Organism: Homo sapiens
Source: Harmonizome dataset Carcinogenome Chemical Perturbation Carcinogenicity Signatures
Set type: small molecule perturbation
Association: gene-small molecule perturbation associations by differential expression of gene following small molecule perturbation
Measurement: gene expression by L1000 assay

Increased expression (48):
LCN2, MAP7, KCNK1, CBR3, GPER1, ST3GAL5, E2F2, AMDHD2, P4HTM, NMU, RPP38, MLLT11, LYN, GLOD4, MAP3K4, ABHD6, NUDT9, PRR15L, SRC, RAB21, CHN1, SSBP2, RBKS, GPATCH8, LOC122526780,
SMNDC1, KEAP1, CCNF, EVL, NFATC4, MED23, PARP2, AKT1, TESK1, FN3KRP, SERPINE1, EGF, GNA15, RYR3, PRB3, SNCA, DNAJC12, HOOK1, EPHA3, GFI1B, MAPKAPK5, PLSCR3, CDK2AP1

Decreased expression (30):
- DSG2 (desmoglein 2)
- IARS2 (isoleucyl-tRNA synthetase 2, mitochondrial)
- CNDP2 (carnosine dipeptidase 2)
- TUBB6 (tubulin beta 6 class V)
- TRIB3 (tribbles pseudokinase 3)
- IDH1 (isocitrate dehydrogenase (NADP(+)) 1)
- RPIA (ribose 5-phosphate isomerase A)
- SLC7A5 (solute carrier family 7 member 5)
- UBE3C (ubiquitin protein ligase E3C)
- UGDH (UDP-glucose 6-dehydrogenase)
- ZNF586 (zinc finger protein 586)
- FGFR4 (fibroblast growth factor receptor 4)
- HMGCS1 (3-hydroxy-3-methylglutaryl-CoA synthase 1)
- GNAS (GNAS complex locus)
- NGRN (neugrin, neurite outgrowth associated)
- PECR (peroxisomal trans-2-enoyl-CoA reductase)
- TLCD3A (TLC domain containing 3A)
- NR2F6 (nuclear receptor subfamily 2 group F member 6)
- BLCAP (BLCAP apoptosis inducing factor)
- CCNB1 (cyclin B1)
- ATP6V0B (ATPase H+ transporting V0 subunit b)
- RRP12 (ribosomal RNA processing 12 homolog)
- MAP4K4 (mitogen-activated protein kinase kinase kinase kinase 4)
- TLR4 (toll like receptor 4)
- S100A10 (S100 calcium binding protein A10)
- HMG20B (high mobility group 20B)
- LSM5 (LSM5 homolog, U6 small nuclear RNA and mRNA degradation associated)
- ZNF45 (zinc finger protein 45)
- ZNF222 (zinc finger protein 222)
- RNFT1-DT (RNFT1 divergent transcript)

Gene set: CRCGN010_HEPG2_24H:F21
furfural 9.7 um perturbation at 24 h in HEPG2 (Carcinogenome)
